# Increased drug resistance in Mel JuSo, CBK77 25 µM

Organism: Homo sapiens
Source: BioGRID ORCS
Library: Brunello (human) (CRISPRn, knockout, Cas9)
Format: Pool, positive selection
Genes scored: 19364
Analysis: MaGeCK
Hit criterion: Score.2 (p-Value) < 0.05
Study: Giovannucci TA (2021), PMID 34615851

Authors screened the Brunello library for genes whose KO conferred resistance to CBK77

Hits (987):
NQO1, RFK, AHR, NFE2L2, TADA1, FLAD1, SGF29, SNX5, SMARCA4, ZNF878, KCTD19, KHDRBS1, CCNC, PLPBP, RPL36A-HNRNPH2, INTS6, MED12, HNRNPDL, CMTM3, USF2, OMP, TYMS, TBX20, FBXO28, TNFRSF10C,
MACF1, H1-1, TFAP2A, CDH8, ZMAT4, ACTN1, DPEP2NB, ZNF23, TFF1, CCR8, NSG1, CTRB1, CEP15, TPTE, SERBP1, MCHR2, TNFRSF10B, PTTG1IP, BEAN1, AHSP, TAT, PMS1, RBX1, NTF4, NHLRC2,
TMPRSS7, MT1H, HMGB3, GABRD, ITPR3, PHAF1, DNM2, SAP25, AHDC1, NECAB2, CCDC88C, DPEP1, FAM174B, PLA2G4C, ARMS2, NOAZFP, FOSL2, FOS, PDP2, SCAF8, ZNF543, KLHL30, TMEM14EP, RBL2, TMEM255B,
LONP2, TAF6, LYL1, CBLC, IL21R, KIRREL2, INTS13, OR56B4, IRX6, TMEM14A, MAP1LC3B2, MGAT5B, NPRL3, MND1, TPT1, ZMYM1, GTPBP8, GJB2, POFUT1, CYP39A1, PLEKHG2, RANBP10, WDR86, BRD9, DRC7,
NFKBIE, ABL1, SDSL, GRIN3B, HTR3B, UFD1, OR7D2, GADD45B, ALDH1A2, ADGRG1, SDHAF3, THYN1, WDR6, CA5A, AIP, POTEB, RNF169, CERS1, WDR47, CHADL, Control_20, SVIL, STRIP2, C17orf78, PPP1R14D,
APOBEC3D, BICRA, UBTF, GIMAP1-GIMAP5, PIP4P2, GPRC5A, SPIRE2, SNRNP35, NPM1, MBD3L2, ICAM5, BCKDHA, LAMB4, CTSA, COLQ, HSF4, PEPD, SPG7, INSYN1, ANKRD12, CHD3, GPR55, CES3, TRIM38, SERAC1,
ASCL4, IPO7, POU2AF2, SLC7A7, TULP1, KLHDC4, ARHGEF7, RPL10A, ELF2, LYPD6B, ATIC, MBL2, ITGA5, TBC1D3L, GPR19, TAAR8, ACTA1, ABCC11, GOLGA5, ECE2, SCLY, ZNF146, CLDN10, GXYLT1, CSTL1,
ATP1B2, JAKMIP3, LSM14A, SAMM50, FBXL20, ERMN, USP17L22, IL2RG, SULF1, RPGRIP1L, NALCN, ING5, TFAP2C, DLD, AKTIP, VCX, DTHD1, DDIT4L, ZNF302, SLC22A20P, TAL2, RIPOR1, RPS7, RPL27A, MBD3L1,
TRIM45, LIMCH1, PYGL, DNAJA2, OR10J1, PLA2R1, IL34, ERBB2, ZNF468, MAT2A, MAGEA4, CD69, Control_153, KCNRG, C19orf48P, TAF5L, HERPUD1, SHANK2, SIGLEC9, FOXL2NB, CIAPIN1, ZNF180, TFAP2D, TMEM107, MMD2,
APOM, CTRL, CAPZA3, AFG1L, MAP3K7CL, PHF20, SYNCRIP, FMNL3, ARTN, MED31, CHMP1A, RABGGTA, ZIM3, IQCE, C8orf44, VCX3B, RSPO2, ASXL1, NACAD, GNG8, PDCD10, ASGR2, CCDC34, NDUFAB1, COLEC11,
KCNE4, CAMSAP1, INO80B, QSOX1, C2orf66, HYDIN, AHCYL1, GARS1, SLC32A1, DSN1, SPMIP3, KRTAP5-2, GALNT2, CCDC179, ORC4, ADPRM, SLBP, UAP1L1, UGT1A7, FURIN, ZFHX3, HOATZ, PMM1, FFAR3, DSG1,
RSL24D1, PPP2R5A, RAPGEF1, FAM32A, CCDC70, SLC16A14, MVK, OR8B4, SLC13A3, PLAC9, LIAT1, GAGE12J, FAT3, CTXN1, HMGN4, MAGEA9B, Control_247, UBXN11, CLDN22, CTDSPL2, PCBP2, SLC14A2, MAP3K9, AHSA1, PCMTD2,
SP3, AIMP2, OR52E6, SLC9A5, CES2, TTYH3, FNBP4, RPS6, ATXN7, MFSD2B, ZNF333, METTL14, PIH1D2, HSFY2, PRY, H2AC25, TRIM64B, LOXL2, WDR53, SUV39H1, ATL3, SLC7A11, NSMCE1, KIAA2012, RAD9B,
TP53, SKA2, EDRF1, ZNF512B, GPM6B, INTS10, CCDC117, MLLT1, CST1, PDPR, NDUFS5, CETP, DAB1, MAPK1, BSPH1, MXRA7, SNX25, NRN1L, DYTN, MRGPRG, ARAP1, ZNF76, CSMD2, SH3RF1, ZNF404,
TLX3, CFAP276, ITGA10, GCSH, KLHL40, SERTAD2, SOHLH1, ZNF324, COA1, ANKRD33B, Control_183, CDCA3, LRIG2, TNFSF14, TOP1, TMEM269, PANK1, GTPBP4, NUCB1, MED13, CKLF, HIC1, FIGN, LRRC24, ACBD6,
GPSM1, TRIAP1, SLC51A, C14orf39, RPL11, NXF1, WASHC4, PRCP, RNF214, GDAP2, IRF2, KRT26, KCNG4, KDM1A, DHODH, CIT, ALDH1B1, DMAP1, CILK1, ZNF263, SERHL2, HSD11B2, STX6, GUCA1C, TRMT2B,
CCDC88A, ARF4, ADH1A, CHD1, EGR1, MAN1A2, C16orf96, QTMAN, TADA3, THUMPD1, SCN1B, DOC2B, TNFAIP3, VCF1, NEURL1, CNFN, CDH11, ASCL1, CALCA, POTEG, RPS4Y2, BEND2, TOR1AIP1, SNX18, LIX1L,
TCEAL2, NDUFB4, FNDC7, RAF1, PTCHD4, C16orf95, TRIM62, GPALPP1, NPIPB3, NANOS2, LRP5L, OR8I2, ELOA, ANP32B, SMARCD1, AQP1, TRIM33, AZI2, ADAD2, FOXQ1, TLN2, MON1B, TRARG1, RAG1, SYPL2,
ZNF787, SCAND1, OR51T1, PTGFR, MIEF2, CH25H, CHDH, A3GALT2, SLC7A8, TRABD2B, ATP11C, SYT8, ARHGEF11, LOC100134391, OSTN, GALT, ZFX, SETD6, ATP2A1, C3orf62, SLC22A23, Control_203, SEC16A, PDE6G, TSPAN6,
VPS4A, OR52N1, NME3, Control_131, KCNK2, USP17L20, STAP1, PIEZO1, SAXO1, OPRK1, SUPT7L, CT45A9, MEPCE, IRF8, CDR2L, OR4K5, IGSF23, FAM107B, FIRRM, GID4, SHLD1, ADGRG5, AMN, DCAF8L1, DHRS7,
CPS1, CXCL13, EMC4, TRIM55, PROP1, C8orf74, ANAPC15, ATP5MJ, SULT6B1, RASGRP4, OPA3, SPAG11B, HSPA6, ADGRF5, SLC25A51, PLAC8L1, RAB38, CMTM5, NTAN1, WDTC1, TMEM220, DEFB114, GADD45GIP1, TUBA1C, HOXA9,
EXOSC7, CPLX2, HYKK, MCTP1, ZNF415, KCNMB2, PES1, MDK, DECR2, MYBL2, CARD18, NR1H2, EDC3, CABS1, MPPED1, LOC389602, LGALS4, SIDT1, KRTAP19-7, DHX16, CITED4, PTK2, GREM2, H1-2, SCML4,
SIGLEC11, UGT1A6, MED1, SLC31A1, DCDC1, DOK7, CD83, PPARD, MAFA, BRIP1, MKRN2, CFAP210, CLK3, EID2, AOAH, ELP2, PSMD4, PFAS, CEP20, ALKBH6, ZFP57, DCP1B, EIF3A, RNF208, TSPAN7,
DDX19B, DRG1, CBFA2T3, PNRC2, AKAP8L, ELL2, NLRP12, EXTL3, PKD1L2, FAM184A, FAM163A, PCNX3, RNF25, BCL9L, GPR153, EIF3J, TMC6, ENPP6, FRMD5, CENPT, GABRA1, MAP7D1, RTP3, ENSA, RNF223,
HIPK1, NSFL1C, CLMB, C1orf56, GPR101, SLC8A1, SUN3, SLC45A4, TACR2, PLCL2, EPHX1, ADAMTSL5, ADM2, OLA1, TAAR9, ZNF670, SSTR4, CAVIN4, NR1I3, ZNF174, SOWAHA, OR52N2, ZNF566, GON4L, SLC35F2,
UFM1, FAM170A, ENKUR, BLTP2, CYP2C8, CSF2RA, TOR4A, MTMR8, ZNF283, OSTF1, TMUB2, JAZF1, NUDCD3, FAM169BP, ATF7IP2, TMOD4, TTYH1, RHEB, UBE2Q1, FAU, SLC17A7, ESYT2, GLUL, ASAH1, SLC9A6,
AAMDC, IGF2BP2, UBQLNL, RAP1B, WDFY1, ZNF428, MSANTD4, ZNF692, MAGEC3, EGLN2, DKK1, POMZP3, NAPSA, OR4K17, WFIKKN1, NDUFB3, RAI14, TTC9C, SOX3, SH3BGRL, SV2C, GCKR, PRKAR1B, PRDM15, NPAS1,
ERICH6B, MTERF1, CGRRF1, RPL35, FILIP1L, RRP7A, KRTAP7-1, USP38, VKORC1, BAK1, BMP15, ZC3H11A, SGPP2, TCN1, CBX3, PRRC2B, TMEM245, RNF128, H2AB1, SCAF4, RRAGA, ZNF19, POMT2, DYRK4, CPNE5,
OTX2, ZNF536, SIN3B, OR4M1, AGAP4, PPARGC1A, FBXO33, CCL17, GLCCI1, GRIFIN, SKP2, STK16, USP17L5, RBM12, PNMA2, RCN2, RELL2, H3-3B, SUFU, SMIM48, ZNF735, BIRC7, PDIK1L, GABRR2, TEX48,
CALB2, CRCT1, YTHDC1, PRSS56, MT1X, XRN2, GAD1, NEGR1, PHEX, 40238, BMERB1, PIWIL2, RAB9A, TKT, SASH3, AIFM1, TRIM13, NEU2, TSPAN18, MFSD2A, PRR30, POLR3D, CWC27, COX7A2L, ZNF155,
VTN, BCL2L15, STC1, GRAMD1B, RTP5, RBM39, LARP7, CCM2L, MAGED2, APBA2, CD6, PAPPA, SLC34A2, CHL1, MICAL1, TTI1, NPAP1L, EPS8L1, COX8C, GAN, CHPF, MC1R, PSMB10, SPATA31A7, KRTAP1-1,
TMEM131, SUPT5H, RGS17, AP2A2, DHX9, HTR1E, UBXN10, FOXM1, TIMM44, HMSD, RNF145, ZFP82, SDF2, ITPKB, NDUFS1, RBPJ, HMGB1, EXOSC6, CKLF-CMTM1, TP53BP1, NUDT17, NCR3, BICDL1, SYT13, RFC3,
ATP5F1D, SLC35A5, SESTD1, ESRP2, OR5K2, CCNH, ST3GAL1, COQ9, LYSMD3, MED6, KCNG1, Control_168, ANKRD53, EID1, MPDZ, PPM1N, OR2T27, MGST3, MEI1, ASB17, POSTN, APOA4, HLA-A, CARD8, BMP4,
CHST5, SAP30BP, DUSP9, SCHIP1, TNFSF12, UBE2I, C6orf120, SDF4, EIF4E, FADS1, DBNL, PSG2, FAM133B, LRRC69, GPATCH2L, STIL, CCDC73, EXOSC3, PTTG1, TONSL, CCNL1, ZBTB17, RTN2, KCNG3, DEFB107A,
ARC, NPIPA8, KRABD3, G2E3, TSEN15, PAM16, ZNF689, PIGR, WDR93, HGS, C9orf40, DHX38, VPS11, COL4A5, GLRX2, PINX1, CRYGN, FOXJ2, ZNF597, RSBN1, DEFB136, DDX18, BPGM, BPNT2, DEFB130A,
LCE1B, ARL14, Control_53, ZSWIM9, RNASEK, CCT6A, ANPEP, TMEM250, KIF16B, SAMHD1, SEC24C, WNT10B, TOE1, RAB3D, THAP12, NCOA7, THAP11, H2AC20, TXNIP, ZNF256, HEXB, GRAP, FIBP, ADIPOR1, MRGPRX4,
MRPS18B, LIPC, TIPRL, LRRC37A3, KCTD15, WFS1, DOP1A, SYCE2, RPA1, SULT1A4, LIMS2, MT1E, PTMA, SH3BGRL3, SNCA, GOLGB1, SPANXN2, SCT, CBFB, CHSY3, UTP4, RASL10B, TMEM253, RTN4RL2, PPIAL4E,
Control_74, C1orf210, Control_152, LRRIQ4, ARR3, UBALD1, LAMC3, RAB39B, SAC3D1, CDKL5, ETAA1, SLC67A1, BRD7, NPLOC4, RNASE8, CIC, NOP2, PLPP7, SKIDA1, SH3BP5, SRRM3, EPHA6, ANAPC1, SDC3, TNFSF13B,
ALPI, OSR1, TRDMT1, GPR137, LMAN1L, ARHGAP33, EFHD2, RBM25, PPME1, MAGT1, OR2C3, AVPI1, SLC1A3, MRFAP1L1, SWT1, TRMO, RAET1G, ZFPM1, CHAMP1, HNRNPD, LIN52, SDHD, PPP6R1, TMEM216, SRRM4,
ZMYND10, CEP126, FBXO30, IFI16, CMTM4, TAF6L, XKR3, TADA2B, ARNT, HSDL1, MED23, VIL1

Cells: Mel JuSo (Melanoma Cell Line)
Setup: Drug Exposure, 5 Days, CBK77 25 µM
Phenotype: response to chemicals
